Organism: Homo sapiens
Source: CM4AI KOLF21J CRISPRi Gene Perturbation Atlas, Harmonizome

Up-regulated genes (296):
RUNX2, GPRC6A, AQR, SPMIP8, SLC44A4, UBE2C, TMOD3, PPARGC1B, CCDC83, RAN, ANAPC13, NLRC5, ITPRIPL1, IFT88, CHRNA4, CTF1, C4orf50, DGKQ, APOL6, ZNF470, PTH2, RTN4RL1, KASH5, CYP27B1, CD1D,
PRSS51, LOC124906892, TSR1, ITCH, PRR29, LEPR, RUMY3, STAC3, H2BW1, COMMD9, MYORG, CLCNKB, GJA4, MAP3K7CL, PRKCA, KCNK2, IZUMO3, SRA1, CD86, PTGFR, AKR7L, SLC35B2, FAM186A, EBF2, IFIT1B,
MSMP, HNF1A, OR10AG1, DEPDC1B, ATP10B, RPL32, ACAN, ARHGEF15, FOXD1, MS4A5, ERCC6, VCX3B, LMCD1, ISLR2, KL, RAMP1, HEATR9, STRIT1, ZKSCAN2, ANKRD65, MYPN, EIF1AX, SH2D6, GLIPR1L2, RAC2,
SPMIP2, CCL17, SLC22A24, ISOC1, CTRL, PLCL1, PSTPIP1, NPFF, CLIC2, SYNGR1, PTPRO, TSLP, RNF113B, GABRA1, PLA2G2A, GUCY2F, AQP5, NOXA1, TP73, PDGFRL, TAS1R1, RPS26, LMNTD2, ADAM7, APLN,
PIERCE2, DHX8, LCMT2, REV3L, TP53AIP1, SMIM1, PRODH, AOC1, ACOX2, SMIM45, TCF12, HYAL3, PALM, FIBIN, SPATA4, MYCBP, PRAP1, SLC6A12, ZNF358, APOBEC2, GPR173, GNB3, IL11RA, PSMD10, OSGIN1,
HCRTR1, DHRS4, OTOA, CRYBA4, CFAP65, ACOT1, ELF4, VSTM2A, THSD8, FOXP3, POU3F2, CFAP119, LRRC8C, TGS1, DGUOK, SYCP3, SARS2, UTS2B, TMEM219, MPDZ, NGEF, LTB4R, FBXL22, KCTD19, TMEM132C,
SLC39A3, TTK, OAS3, CYP2F1, GPR68, VAX2, CCDC184, CYP3A43, HSPH1, UTF1, IL5, CDHR1, RPL26L1, MFGE8, MAP2K6, ALOX15, IL17RC, PIRT, ADAMTS9, TWF2, SMIM38, FAM110A, FKBP6, C1orf146, VN1R1,
THRSP, CEACAM16, ACSL5, LY6G6C, ZBTB48, SIDT1, SMIM19, PAQR6, POU5F1, MOGAT3, SPOPL, PRR22, RPRML, COL11A2, PRH2, ARHGAP33, CAPN11, C17orf107, TP63, CLUL1, RASA4B, CCHCR1, FAM90A11, MOSPD3, OTP,
PNLIPRP2, NME5, SOSTDC1, SLC24A1, ENTPD3, LSM4, LSS, RFFL, UBAC2, ELMO3, RNF208, MSANTD1, ARPC1B, ANKS1A, TBXA2R, SPATA31H1, TM4SF20, H2BK1, SUSD2, FSD2, TET3, TXNL4A, PCYOX1L, CYB561D1, TTBK2,
PVALEF, AEN, ALG14, TMEM161B, ULBP3, MYADM, VXN, ANGPTL1, LTBP2, MEPE, C6orf163, PTGDS, TRIM17, PCDHGC3, NSMF, PAGE4, TMEM18, ADIRF, FYB2, SHC2, AANAT, CYP2E1, PGLS, CFAP58, ZNF492,
ZC3H11C, NPIPB8, CFAP99, MS4A12, IER5L, HNRNPLL, P2RX4, MRPL23, ELL3, OPALIN, EXOC3L4, LILRA6, PDCL2, DOK7, LIME1, GDA, ZNF682, POSTN, SEC31A, IL22RA1, LPAR5, PLA2G15, FGF4, BPNT1, ADH4,
DUSP2, TAFAZZIN, ANGPTL7, PRR20G, H2AC7, IER3IP1, RNF225, UCN, APOBEC3G, HSPA2, SREBF1, RASSF5, PON1, CST4, CCNQ, ETV3L, MOBP, FSTL5, ITGB7, GLB1, HSPB2

Silenced gene: TUBD1
